Regulators of TAX1BP1 abundance in the absence of FIP200 in H4
Homo sapiens, BioGRID ORCS

targeted mini-pool screen for genes whose depletion results in decreased TAX1BP1 levels as determined by GFP-tag and FACS sorting in a FIP200 knock-out background

Cells: H4 (Glioma Cell Line)
Setup: Timecourse, 7 Days
Phenotype: protein/peptide accumulation
Library: CRISPRn Minipool (Murphy, 2017) (CRISPRn, knockout, Cas9)
Format: Pool, phenotype screen
Genes scored: 1120
Analysis: DESeq2
Hit criterion: Score.1 (Log2) < -1.0
Study: Goodwin JM (2017), PMID 28877469

Hits (134):
- RHEB (Ras homolog, mTORC1 binding): Log2 -4.04
- NBAS (NBAS subunit of NRZ tethering complex): Log2 -3.85
- PDPK1 (3-phosphoinositide dependent protein kinase 1): Log2 -3.67
- MTOR (mechanistic target of rapamycin kinase): Log2 -3.08
- PRRC2A (proline rich coiled-coil 2A): Log2 -3.49
- TARDBP (TAR DNA binding protein): Log2 -3.42
- USP8 (ubiquitin specific peptidase 8): Log2 -3.31
- METTL14 (methyltransferase 14, N6-adenosine-methyltransferase non-catalytic subunit): Log2 -2.75
- RPTOR (regulatory associated protein of MTOR complex 1): Log2 -3.19
- EIF5A (eukaryotic translation initiation factor 5A): Log2 -3.12
- EIF5AL1 (eukaryotic translation initiation factor 5A like 1): Log2 -3.12
- FERMT2 (FERM domain containing kindlin 2): Log2 -2.88
- AMBRA1 (autophagy and beclin 1 regulator 1): Log2 -2.84
- RAB5C (RAB5C, member RAS oncogene family): Log2 -2.74
- RBM14-RBM4 (RBM14-RBM4 readthrough): Log2 -2.74
- RAC1 (Rac family small GTPase 1): Log2 -2.71
- RACK1 (receptor for activated C kinase 1): Log2 -2.7
- SMAD4 (SMAD family member 4): Log2 -2.66
- PTPN23 (protein tyrosine phosphatase non-receptor type 23): Log2 -2.64
- GABPB1 (GA binding protein transcription factor subunit beta 1): Log2 -2.15
- HGS (hepatocyte growth factor-regulated tyrosine kinase substrate): Log2 -2.39
- TSC22D2 (TSC22 domain family member 2): Log2 -2.4
- SRSF6 (serine and arginine rich splicing factor 6): Log2 -2.39
- NAA15 (N-alpha-acetyltransferase 15, NatA auxiliary subunit): Log2 -2.31
- VPS25 (vacuolar protein sorting 25 homolog): Log2 -2.3
- TAX1BP1 (Tax1 binding protein 1): Log2 -2.26
- METTL3 (methyltransferase 3, N6-adenosine-methyltransferase complex catalytic subunit): Log2 -2.19
- ACTR3 (actin related protein 3): Log2 -2.18
- DPH1 (diphthamide biosynthesis 1): Log2 -1.89
- SAMM50 (SAMM50 sorting and assembly machinery component): Log2 -2.12
- CHTOP (chromatin target of PRMT1): Log2 -2.11
- RBSN (rabenosyn, RAB effector): Log2 -2.09
- NAA10 (N-alpha-acetyltransferase 10, NatA catalytic subunit): Log2 -2.03
- RICTOR (RPTOR independent companion of MTOR complex 2): Log2 -2.02
- GFER (growth factor, augmenter of liver regeneration): Log2 -2
- DCAF7 (DDB1 and CUL4 associated factor 7): Log2 -1.98
- ACTR3B (actin related protein 3B): Log2 -1.98
- RNMT (RNA guanine-7 methyltransferase): Log2 -1.94
- THG1L (tRNA-histidine guanylyltransferase 1 like): Log2 -1.92
- CSNK2B (casein kinase 2 beta): Log2 -1.79
- ELAC2 (elaC ribonuclease Z 2): Log2 -1.91
- MLST8 (MTOR associated protein MLST8): Log2 -1.9
- UBAP1 (ubiquitin associated protein 1): Log2 -1.89
- NRBP1 (nuclear receptor binding protein 1): Log2 -1.83
- HYPK (huntingtin interacting protein K): Log2 -1.83
- YAE1 (YAE1 maturation factor of ABCE1): Log2 -1.82
- PI4KA (phosphatidylinositol 4-kinase alpha): Log2 -1.78
- DNAJC24 (DnaJ heat shock protein family (Hsp40) member C24): Log2 -1.75
- CDC42 (cell division cycle 42): Log2 -1.73
- ARPC4 (actin related protein 2/3 complex subunit 4): Log2 -1.72
- VPS8 (VPS8 subunit of CORVET complex): Log2 -1.7
- TPT1 (tumor protein, translationally-controlled 1): Log2 -1.61
- AIFM1 (apoptosis inducing factor mitochondria associated 1): Log2 -1.65
- ZPR1 (ZPR1 zinc finger): Log2 -1.59
- TRIAP1 (TP53 regulated inhibitor of apoptosis 1): Log2 -1.43
- UBR4 (ubiquitin protein ligase E3 component n-recognin 4): Log2 -1.58
- CPD (carboxypeptidase D): Log2 -1.56
- TMBIM4 (transmembrane BAX inhibitor motif containing 4): Log2 -1.56
- KTI12 (KTI12 chromatin associated homolog): Log2 -1.55
- GOLT1B (golgi transport 1B): Log2 -1.53
- SMARCE1 (SWI/SNF related BAF chromatin remodeling complex subunit E1): Log2 -1.53
- PGGT1B (protein geranylgeranyltransferase type I subunit beta): Log2 -1.53
- ZNRF3 (zinc and ring finger 3): Log2 -1.52
- SRF (serum response factor): Log2 -1.52
- TTI1 (TELO2 interacting protein 1): Log2 -1.5
- ROMO1 (reactive oxygen species modulator 1): Log2 -1.49
- DPH5 (diphthamide biosynthesis 5): Log2 -1.48
- DYRK1A (dual specificity tyrosine phosphorylation regulated kinase 1A): Log2 -1.48
- GMPPB (GDP-mannose pyrophosphorylase B): Log2 -1.46
- GABPA (GA binding protein transcription factor subunit alpha): Log2 -1.46
- GAS1 (growth arrest specific 1): Log2 -1.45
- ACTB (actin beta): Log2 -1.45
- TELO2 (telomere maintenance 2): Log2 -1.2
- GRPEL1 (GrpE like 1, mitochondrial): Log2 -1.44
- RUVBL1 (RuvB like AAA ATPase 1): Log2 -1.43
- PTK2 (protein tyrosine kinase 2): Log2 -1.43
- MAPKAP1 (MAPK associated protein 1): Log2 -1.41
- ITGAV (integrin subunit alpha V): Log2 -1.41
- PRELID1 (PRELI domain containing 1): Log2 -1.41
- WNK1 (WNK lysine deficient protein kinase 1): Log2 -1.39
- YY1 (YY1 transcription factor): Log2 -1.39
- TOMM20 (translocase of outer mitochondrial membrane 20): Log2 -1.38
- GTF3C2 (general transcription factor IIIC subunit 2): Log2 -1.38
- TRNT1 (tRNA nucleotidyl transferase 1): Log2 -1.38
- THAP12 (THAP domain containing 12): Log2 -1.37
- COP1 (COP1 E3 ubiquitin ligase): Log2 -1.37
- CSNK1A1 (casein kinase 1 alpha 1): Log2 -1.34
- DOHH (deoxyhypusine hydroxylase): Log2 -1.33
- NSMCE1 (NSE1 component of SMC5/6 complex): Log2 -1.32
- RAMAC (RNA guanine-7 methyltransferase activating subunit): Log2 -1.32
- GTF3C4 (general transcription factor IIIC subunit 4): Log2 -1.32
- TSLIG1 (tRNA splicing ligase complex subunit 1): Log2 -1.31
- TNS3 (tensin 3): Log2 -1.31
- WDR24 (WD repeat domain 24): Log2 -1.3
- GTF2E1 (general transcription factor IIE subunit 1): Log2 -1.29
- LDB1 (LIM domain binding 1): Log2 -1.28
- LTO1 (LTO1 maturation factor of ABCE1): Log2 -1.28
- RBM15 (RNA binding motif protein 15): Log2 -1.27
- TTI2 (TELO2 interacting protein 2): Log2 -1.27
- ACTR2 (actin related protein 2): Log2 -1.24
- UBR5 (ubiquitin protein ligase E3 component n-recognin 5): Log2 -1.24
- CEP43 (centrosomal protein 43): Log2 -1.24
- DPH2 (diphthamide biosynthesis 2): Log2 -1.16
- NUDCD2 (NudC domain containing 2): Log2 -1.23
- PRPF8 (pre-mRNA processing factor 8): Log2 -1.22
- IPO11 (importin 11): Log2 -1.22
- CARS1 (cysteinyl-tRNA synthetase 1): Log2 -1.21
- ALG14 (ALG14 UDP-N-acetylglucosaminyltransferase subunit): Log2 -1.2
- ILK (integrin linked kinase): Log2 -1.19
- TRMT5 (tRNA methyltransferase 5): Log2 -1.18
- ITGB5 (integrin subunit beta 5): Log2 -1.17
- ARPC3 (actin related protein 2/3 complex subunit 3): Log2 -1.16
- PMPCA (peptidase, mitochondrial processing subunit alpha): Log2 -1.15
- ATP6V1G1 (ATPase H+ transporting V1 subunit G1): Log2 -1.14
- CDKN1A (cyclin dependent kinase inhibitor 1A): Log2 -1.12
- PPRC1 (PPARG related coactivator 1): Log2 -1.11
- SRRD (SRR1 domain containing): Log2 -1.1
- TIMM13 (translocase of inner mitochondrial membrane 13): Log2 -1.09
- PAPSS1 (3'-phosphoadenosine 5'-phosphosulfate synthase 1): Log2 -1.08
- AFG3L2 (AFG3 like matrix AAA peptidase subunit 2): Log2 -1.07
- PYM1 (PYM1 exon junction complex associated factor): Log2 -1.07
- EEF2 (eukaryotic translation elongation factor 2): Log2 -1.07
- CTSB (cathepsin B): Log2 -1.06
- RPP21 (ribonuclease P subunit p21): Log2 -1.06
- PAM16 (presequence translocase associated motor 16): Log2 -1.06
- CREBBP (CREB binding lysine acetyltransferase): Log2 -1.04
- RPLP1 (ribosomal protein lateral stalk subunit P1): Log2 -1.04
- EXOC1 (exocyst complex component 1): Log2 -1.04
- VPS11 (VPS11 core subunit of CORVET and HOPS complexes): Log2 -1.03
- ZBTB11 (zinc finger and BTB domain containing 11): Log2 -1.02
- MIMS1 (mitochondrial inner membrane structural 1): Log2 -1.01
- MED18 (mediator complex subunit 18): Log2 -1.01
- CASC3 (CASC3 exon junction complex subunit): Log2 -1
- STK11 (serine/threonine kinase 11): Log2 -1
